# GLYCTK

Organism: Homo sapiens
Source: Harmonizome dataset CM4AI KOLF21J CRISPRi Gene Perturbation Atlas
Set type: gene perturbation
Association: gene-gene perturbation associations by differential expression of gene A following perturbation of gene B
Measurement: gene expression by RNA-seq

glycerate kinase. This locus encodes a member of the glycerate kinase type-2 family. The encoded enzyme catalyzes the phosphorylation of (R)-glycerate and may be involved in serine degradation and fructose metabolism. Decreased activity of the encoded enzyme may be associated with the disease D-glyceric aciduria. Alternatively spliced transcript variants have been described. [provided by RefSeq, Jan 2009] (NCBI Entrez Gene Database, 132158)

Increased expression (204):
PCDHB11, CARD18, MS4A4A, OR52H1, PI16, NANOS3, SCGB3A1, PON1, PCDHB9, SLC6A2, ZACN, FOLR1, OASL, NKX2-6, PCDHA2, OR5H2, CPNE5, RAET1G, USH1G, MEP1A, UNC13C, PNMA5, NANOS2, UBE2B, LBX2,
BMP3, LGALS4, OR5AN1, HMX1, C2orf78, OR1L8, GADL1, POSTN, KRT26, NRAP, VSTM2L, AADACL4, OR2J2, FOLR2, SIGLEC7, FNDC7, THEMIS, C4orf17, CIMIP2B, MCHR2, BEND2, ACER1, OR2T8, FRG2C, FMOD,
PDC, MIOX, ZNF726, PCDHGA9, PTH1R, LY6S, LY6S-AS1, GLYATL1B, PPDPFL, TERB1, FREY1, CABCOCO1, TCIM, TSPAN8, OR52E5, OR2L2, KCNT1, RABEP1, COXFA4L3, SCRT2, CXCL16, OR5B21, VSX2, PRR4, ATP2B3,
C7orf57, TNIK, SELL, UGT2B7, ARL14EPL, SDR16C5, DLK1, ZAR1L, BLNK, MAGEB2, EPHB3, DRD5, UTS2R, APOH, MBOAT4, GPR50, SCGB1A1, PDCD10, CD177, NTSR2, IL9R, ACKR1, C5AR2, TECRL, AICDA,
CMPK2, ADGRF3, LST1, ENDOU, LRRC46, HK3, SERPINA6, GOLGA6D, UGT2B11, VWA7, TEX19, NANOGNB, CXCR4, NUPR1, CLRN1, CRYBB2, HHATL, RETNLB, P2RX6, C8orf89, PRDM9, TTC16, ARMCX3, PTPN13, IFNK,
SLX1B, XCR1, PPP1R3G, POU4F3, MR1, RP1, KCNA5, OR51I2, FAM151A, LPO, C5orf46, SCIN, SMCO3, MARCO, ERVV-2, ALLC, PATE2, VAV1, HHIPL2, OR6B3, GLRB, MT1A, FUT5, RERGL, CYP2D6,
LRRC31, SYTL4, CAPSL, MC1R, CCNB3, AP1G2, WDR83OS, SLC44A3, GRIN2D, CLIP1, GATD1, ACRV1, CACNA2D2, PCSK9, FLAD1, FBH1, B3GNT3, CNNM4, ZNF267, FHL3, FUNDC1, PLCG1, RHEX, KLF4, SH2D7,
LRRK1, MRC1, OLIG1, BTNL9, CAMK2A, OR2AG1, CERS5, RIC8A, MTMR8, USP33, SEC24A, CCNP, PHB1, ZNF174, SYNM, EFNB2, TMEM203, SMCO4, USP6NL, ZNF302, UBE2O, TPX2, ZNF107, AOX1, PAAF1,
FBLN2, MAU2, SPINDOC, CDIN1

Decreased expression (113):
- SPEN (spen family transcriptional repressor)
- ZMYND15 (zinc finger MYND-type containing 15)
- P2RX7 (purinergic receptor P2X 7)
- COL19A1 (collagen type XIX alpha 1 chain)
- MS4A6E (membrane spanning 4-domains A6E)
- IL17REL (interleukin 17 receptor E like)
- KLHL34 (kelch like family member 34)
- DHX8 (DEAH-box helicase 8)
- RGS11 (regulator of G protein signaling 11)
- ZNF98 (zinc finger protein 98)
- ERVFRD-1 (endogenous retrovirus group FRD member 1, envelope)
- KRT222 (keratin 222)
- SCFD1 (sec1 family domain containing 1)
- ZFP64 (ZFP64 zinc finger protein)
- GLRA3 (glycine receptor alpha 3)
- DNAH2 (dynein axonemal heavy chain 2)
- LRRC61 (leucine rich repeat containing 61)
- SLC28A2 (solute carrier family 28 member 2)
- ISLR2 (immunoglobulin superfamily containing leucine rich repeat 2)
- RABL2A (RAB, member of RAS oncogene family like 2A)
- BMP8A (bone morphogenetic protein 8a)
- SPNS3 (SPNS lysolipid transporter 3, sphingosine-1-phosphate (putative))
- PARP3 (poly(ADP-ribose) polymerase family member 3)
- PLEKHG7 (pleckstrin homology and RhoGEF domain containing G7)
- OR56B1 (olfactory receptor family 56 subfamily B member 1)
- ZNF536 (zinc finger protein 536)
- EPX (eosinophil peroxidase)
- OR2AT4 (olfactory receptor family 2 subfamily AT member 4)
- TBC1D10C (TBC1 domain family member 10C)
- RBM22 (RNA binding motif protein 22)
- UNC93A (unc-93 homolog A)
- YWHAQ (tyrosine 3-monooxygenase/tryptophan 5-monooxygenase activation protein theta)
- DEFB131B (defensin beta 131B)
- ST6GALNAC6 (ST6 N-acetylgalactosaminide alpha-2,6-sialyltransferase 6)
- CFAP276 (cilia and flagella associated protein 276)
- BHMT (betaine--homocysteine S-methyltransferase)
- ALOX12B (arachidonate 12-lipoxygenase, 12R type)
- GOLGA8K (golgin A8 family member K)
- CCDC170 (coiled-coil domain containing 170)
- RIPPLY2 (ripply transcriptional repressor 2)
- LSMEM1 (leucine rich single-pass membrane protein 1)
- ABTB2 (ankyrin repeat and BTB domain containing 2)
- ELOVL3 (ELOVL fatty acid elongase 3)
- CER1 (cerberus 1, DAN family BMP antagonist)
- PABPC1L2A (poly(A) binding protein cytoplasmic 1 like 2A)
- ZCCHC12 (zinc finger CCHC-type containing 12)
- PCDHA11 (protocadherin alpha 11)
- AGGF1 (angiogenic factor with G-patch and FHA domains 1)
- AANAT (aralkylamine N-acetyltransferase)
- FGR (FGR proto-oncogene, Src family tyrosine kinase)
- TRIM50 (tripartite motif containing 50)
- RTP1 (receptor transporter protein 1)
- STK39 (serine/threonine kinase 39)
- KCNMB4 (potassium calcium-activated channel subfamily M regulatory beta subunit 4)
- ADAM7 (ADAM metallopeptidase domain 7)
- CHRNB4 (cholinergic receptor nicotinic beta 4 subunit)
- INSYN1 (inhibitory synaptic factor 1)
- ADAM21 (ADAM metallopeptidase domain 21)
- CARMIL3 (capping protein regulator and myosin 1 linker 3)
- ZNF534 (zinc finger protein 534)
- FNDC11 (fibronectin type III domain containing 11)
- COX20 (cytochrome c oxidase assembly factor COX20)
- CADPS2 (calcium dependent secretion activator 2)
- CRIP2 (cysteine rich protein 2)
- GAB3 (GRB2 associated binding protein 3)
- NBPF26 (NBPF member 26)
- RBPMS2 (RNA binding protein, mRNA processing factor 2)
- MINAR1 (membrane integral NOTCH2 associated receptor 1)
- POP4 (POP4 ribonuclease P/MRP subunit)
- ADK (adenosine kinase)
- SLMAP (sarcolemma associated protein)
- PTAR1 (protein prenyltransferase alpha subunit repeat containing 1)
- ASF1B (anti-silencing function 1B histone chaperone)
- OPA3 (outer mitochondrial membrane lipid metabolism regulator OPA3)
- TMPO (thymopoietin)
- FAM20B (FAM20B glycosaminoglycan xylosylkinase)
- SMURF2 (SMAD specific E3 ubiquitin protein ligase 2)
- PANK1 (pantothenate kinase 1)
- FAM117B (family with sequence similarity 117 member B)
- GKAP1 (G kinase anchoring protein 1)
- SYTL1 (synaptotagmin like 1)
- KLHL15 (kelch like family member 15)
- NCR1 (natural cytotoxicity triggering receptor 1)
- SLC25A51 (solute carrier family 25 member 51)
- ERICH6B (glutamate rich 6B)
- LRRC3 (leucine rich repeat containing 3)
- PROCA1 (protein interacting with cyclin A1)
- FDXR (ferredoxin reductase)
- GK (glycerol kinase)
- CMYA5 (cardiomyopathy associated 5)
- SIGMAR1 (sigma receptor chaperone 1)
- MMP16 (matrix metallopeptidase 16)
- ZNF146 (zinc finger protein 146)
- ATP6AP1 (ATPase H+ transporting accessory protein 1)
- STAM (signal transducing adaptor molecule)
- DKC1 (dyskerin pseudouridine synthase 1)
- TRPC1 (transient receptor potential cation channel subfamily C member 1)
- H2AC8 (H2A clustered histone 8)
- PAK1IP1 (PAK1 interacting protein 1)
- ENKD1 (enkurin domain containing 1)
- DALRD3 (DALR anticodon binding domain containing 3)
- ZCWPW2 (zinc finger CW-type and PWWP domain containing 2)
- H6PD (hexose-6-phosphate dehydrogenase/glucose 1-dehydrogenase)
- CHML (CHM like Rab escort protein)
- CAB39L (calcium binding protein 39 like)
- HSD17B14 (hydroxysteroid 17-beta dehydrogenase 14)
- ANGPTL2 (angiopoietin like 2)
- CHEK1 (checkpoint kinase 1)
- ARHGAP35 (Rho GTPase activating protein 35)
- DOP1A (DOP1 leucine zipper like protein A)
- NCS1 (neuronal calcium sensor 1)
- DTNBP1 (dystrobrevin binding protein 1)
- TIPIN (TIMELESS interacting protein)
